Organism: Homo sapiens
Source: Harmonizome dataset NIBR DRUG-seq U2OS MoA Box Gene Expression Profiles
Set type: drug perturbation
Association: gene-drug perturbation associations by differential expression of gene following drug perturbation
Measurement: gene expression by RNA-seq

Increased expression (3):
SLC6A3, PHPT1, LCE1E

Gene set: AC-94-JQ48_0.1uM
Dose=0.1uM, 5-[(R)-2-Cyano-2-((S)-2-phenylamino-3-m-tolyl-propionylamino)-ethoxymethyl]-2-fluoro-benzoic acid, Cathepsin B Inhibitors targeting CTSB (Novartis, 9891108)
Link: https://pubchem.ncbi.nlm.nih.gov/compound/9891108
